# CPC012 VCAP 6H-BRD-K56653679-10.0

Organism: Homo sapiens
Source: Enrichr library LINCS L1000 Chem Pert
Set type: genes differentially expressed after treatment with a drug or compound
Resource: https://clue.io/

Up-regulated or higher (51):
- PRB1 (proline rich protein BstNI subfamily 1)
- ARHGAP33 (Rho GTPase activating protein 33)
- IGHM (immunoglobulin heavy constant mu)
- ATP5MJ (ATP synthase membrane subunit j)
- CCL25 (C-C motif chemokine ligand 25)
- SIRT3 (sirtuin 3)
- APOE (apolipoprotein E)
- NOTCH1 (notch receptor 1)
- AMZ2 (archaelysin family metallopeptidase 2)
- NOP16 (NOP16 nucleolar protein)
- CENPC (centromere protein C)
- ZC3H7B (zinc finger CCCH-type containing 7B)
- DNAJC4 (DnaJ heat shock protein family (Hsp40) member C4)
- CALM3 (calmodulin 3)
- FOXC2 (forkhead box C2)
- CEP104 (centrosomal protein 104)
- CLCNKB (chloride voltage-gated channel Kb)
- EN1 (engrailed homeobox 1)
- FN1 (fibronectin 1)
- ARID5B (AT-rich interaction domain 5B)
- ADCY2 (adenylate cyclase 2)
- ARHGAP35 (Rho GTPase activating protein 35)
- TFDP1 (transcription factor Dp-1)
- COPZ2 (coat protein complex I subunit zeta 2)
- UBE3B (ubiquitin protein ligase E3B)
- HSP90B1 (heat shock protein 90 beta family member 1)
- NREP (neuronal regeneration related protein)
- PTPN21 (protein tyrosine phosphatase non-receptor type 21)
- CNTN1 (contactin 1)
- HEMK1 (HemK methyltransferase 1, mitochondrial release factors N(5)-glutamine)
- TEX41 (testis expressed 41)
- HNF4G (hepatocyte nuclear factor 4 gamma)
- KLHL21 (kelch like family member 21)
- MELK (maternal embryonic leucine zipper kinase)
- PRCP (prolylcarboxypeptidase)
- BSPRY (B-box and SPRY domain containing)
- DMAC2 (distal membrane arm assembly component 2)
- HSPH1 (heat shock protein family H (Hsp110) member 1)
- C6orf62 (chromosome 6 open reading frame 62)
- ADH5 (alcohol dehydrogenase 5 (class III), chi polypeptide)
- PHGDH (phosphoglycerate dehydrogenase)
- C11orf71 (chromosome 11 open reading frame 71)
- NRIP3 (nuclear receptor interacting protein 3)
- HDAC6 (histone deacetylase 6)
- SLC35A1 (solute carrier family 35 member A1)
- ARL6IP1 (ARL6 interacting reticulophagy regulator 1)
- C5 (complement C5)
- EML3 (EMAP like 3)
- REG1CP (regenerating family member 1 gamma, pseudogene)
- CEP170 (centrosomal protein 170)
- PTK2B (protein tyrosine kinase 2 beta)

Down-regulated or lower (25):
BBS7 ALDH7A1 ACOX1 BLOC1S1 HBS1L PPP1CA NRF1 CARD10 CENPS TANC2 ASPN GPER1 TALDO1 HESX1 ALOX5AP DCAF8 POU4F2 SFN BMP3 ARHGAP25 PREPL ITGBL1 PIK3R4 SMNDC1 INHBE
